Set: FADS3
Species: Homo sapiens
Database: Harmonizome dataset CM4AI KOLF21J CRISPRi Gene Perturbation Atlas
Description: fatty acid desaturase 3. The protein encoded by this gene is a member of the fatty acid desaturase (FADS) gene family. Desaturase enzymes regulate unsaturation of fatty acids through the introduction of double bonds between defined carbons of the fatty acyl chain. FADS family members are considered fusion products composed of an N-terminal cytochrome b5-like domain and a C-terminal multiple membrane-spanning desaturase portion, both of which are characterized by conserved histidine motifs. This gene is clustered with family members FADS1 and FADS2 at 11q12-q13.1; this cluster is thought to have arisen evolutionarily from gene duplication based on its similar exon/intron organization. [provided by RefSeq, Jul 2008] (NCBI Entrez Gene Database, 3995)
Set type: gene perturbation
Association: gene-gene perturbation associations by differential expression of gene A following perturbation of gene B
Measurement: gene expression by RNA-seq

Increased expression (240):
TUBA3D, TCHH, NOD2, MYBPC1, UMOD, SKOR1, CCL5, GJB3, GJB1, PAX5, LYVE1, HGD, ZNF467, PCDHB6, ISM2, ERAS, FPR1, P2RY6, NRN1, SIX3, PDE6G, PDE6C, LRRD1, IL22RA1, CEP295NL,
FOLR3, OC90, LRRIQ4, S100A5, NPIPA8, SPINK13, NAA11, PTK6, MMP20, BHMT2, ATOH7, DLX4, CRH, BTK, MSC, SCNN1G, GABRA6, CCDC85C, LYNX1, SP7, SLC39A2, FSCN2, TMEM217, KCNE1, LGALS9,
CLDN2, DNAAF19, GNGT2, SPATS1, PTH1R, ST6GALNAC1, GPR35, VN1R1, ACER1, DNAAF1, TMIGD1, SRGN, STYXL2, CPHXL2, PLAAT4, FAM240A, WASL-DT, NOTCH2NLB, TEX54, SPAAR, H2BW1, DUSP29, ELOA2, CCN5, DNAI7,
CYLC1, GC, SH3TC2, MYH13, IL6, MSX1, CD79A, OR8D4, MAG, DAO, ERVFRD-1, TEX101, SLC9A4, OR2L5, C6orf118, CFC1, GCSAM, DYNLRB2, DYNAP, TINAG, GDF6, ARHGAP15, CLDN24, PSME3, PIWIL1,
LGALS7B, MYO1G, OR14A16, KRT15, SMIM22, DYTN, APLNR, HAMP, UBQLNL, PTGIR, RTBDN, CHRFAM7A, TMEM150B, HSPB9, FGF10, RNF222, AMER3, AOC3, ABCA13, CDH10, TBC1D26, KMO, BPIFB1, GOLGA6A, CKMT2,
MOG, TRIM7, CALY, TSPAN16, FAIM2, POU4F1, OPTC, B4GALNT1, ANKRD55, AMN, NPFFR1, MAB21L1, ENTPD3, ACKR2, ISL2, CATIP, SPEF1, ITGB3, EVI2A, CPLX4, PASD1, PPP1R3A, ITIH6, AMIGO3, GPR179,
CHRDL2, IRX1, POPDC2, LPO, FAM81B, RHOJ, VWC2L, GPD1, SIDT1, PODN, SLC51B, NWD2, OR2AE1, TLDC2, PRDM1, DNAH2, TRPM8, TGM5, ZNF804B, SLC24A4, HID1, SERPINB8, TMSB15A, ABCD4, STK35,
MSRB2, ZNF649, MTCP1, CDS1, SOX12, S100A16, ATP6V0A4, PANK2, NCBP2AS2, TNFAIP8, ASIC3, RDH16, TEKTIP1, CCDC12, ANKRD53, FGF9, RALA, TREH, ZNF670, HSD17B6, GSTM3, LMAN2, EIF2S1, EIF1AX, SCN9A,
B3GLCT, ANP32B, PLCG2, KLF11, SHD, TMEM54, CMTM7, ADGRL1, FCHO2, HS6ST1, SLC35A1, DPP10, CDK17, CRADD, MYO6, PKIA, BCHE, FBXO46, IQCN, FCER1G, DNAAF8, FGF22, LCP1, HSBP1L1, SLC5A9,
PCDHGA8, ARL14EPL, CR1, UCMA, RUMY3, NCKAP5L, HLA-DRA, PLEKHM3, A4GALT, ZNF500, P3H1, BPNT2, ZNF264, ABR, PDE7A

Decreased expression (140):
- KISS1R (KISS1 receptor)
- TUBA8 (tubulin alpha 8)
- DNAJC5B (DnaJ heat shock protein family (Hsp40) member C5 beta)
- GABRB1 (gamma-aminobutyric acid type A receptor subunit beta1)
- SYCP2 (synaptonemal complex protein 2)
- PTPRR (protein tyrosine phosphatase receptor type R)
- PSMD5 (proteasome 26S subunit, non-ATPase 5)
- VSIG1 (V-set and immunoglobulin domain containing 1)
- ZDHHC11B (zDHHC palmitoyltransferase 11B (putative))
- PRSS3 (serine protease 3)
- KLHL31 (kelch like family member 31)
- GCOM1 (GCOM1, MYZAP-POLR2M combined locus)
- RAX (retina and anterior neural fold homeobox)
- FNDC8 (fibronectin type III domain containing 8)
- MUC20 (mucin 20, cell surface associated)
- IFI6 (interferon alpha inducible protein 6)
- RP1 (RP1 axonemal microtubule associated)
- GREM1 (gremlin 1, DAN family BMP antagonist)
- S100A2 (S100 calcium binding protein A2)
- NAGS (N-acetylglutamate synthase)
- FAM53A (family with sequence similarity 53 member A)
- MEI1 (meiotic double-stranded break formation protein 1)
- SULT1A3 (sulfotransferase family 1A member 3)
- SSTR1 (somatostatin receptor 1)
- EPPIN (epididymal peptidase inhibitor)
- FAM163A (family with sequence similarity 163 member A)
- PCDHB11 (protocadherin beta 11)
- LCAT (lecithin-cholesterol acyltransferase)
- EPHA3 (EPH receptor A3)
- ABHD14B (abhydrolase domain containing 14B)
- PCP4L1 (Purkinje cell protein 4 like 1)
- IDI2 (isopentenyl-diphosphate delta isomerase 2)
- SLC38A8 (solute carrier family 38 member 8)
- PROZ (protein Z, vitamin K dependent plasma glycoprotein)
- AHNAK2 (AHNAK nucleoprotein 2)
- RAG1 (recombination activating 1)
- CIMIP7 (ciliary microtubule inner protein 7)
- PRG4 (proteoglycan 4)
- CLDN23 (claudin 23)
- CEBPE (CCAAT enhancer binding protein epsilon)
- FAM43B (family with sequence similarity 43 member B)
- ULBP3 (UL16 binding protein 3)
- BAHCC1 (BAH domain and coiled-coil containing 1)
- TBX6 (T-box transcription factor 6)
- GJD3 (gap junction protein delta 3)
- SLC31A2 (solute carrier family 31 member 2)
- MLIP (muscular LMNA interacting protein)
- ANKS4B (ankyrin repeat and sterile alpha motif domain containing 4B)
- CEBPD (CCAAT enhancer binding protein delta)
- LAT2 (linker for activation of T cells family member 2)
- OGDHL (oxoglutarate dehydrogenase L)
- TNFSF12 (TNF superfamily member 12)
- AP2B1 (adaptor related protein complex 2 subunit beta 1)
- PIGV (phosphatidylinositol glycan anchor biosynthesis class V)
- ZBTB7C (zinc finger and BTB domain containing 7C)
- CTSK (cathepsin K)
- SLC43A3 (solute carrier family 43 member 3)
- VPS33A (VPS33A core subunit of CORVET and HOPS complexes)
- TRA2B (transformer 2 beta homolog)
- PYM1 (PYM1 exon junction complex associated factor)
- NR2E3 (nuclear receptor subfamily 2 group E member 3)
- RBPJ (recombination signal binding protein for immunoglobulin kappa J region)
- TOLLIP (toll interacting protein)
- ZFYVE9 (zinc finger FYVE-type containing 9)
- IKBKG (inhibitor of nuclear factor kappa B kinase regulatory subunit gamma)
- FRS3 (fibroblast growth factor receptor substrate 3)
- NPIPA2 (nuclear pore complex interacting protein family member A2)
- NLRP2 (NLR family pyrin domain containing 2)
- SLC45A1 (solute carrier family 45 member 1)
- ARFGAP2 (ARF GTPase activating protein 2)
- RHBDF2 (rhomboid 5 homolog 2)
- THSD4 (thrombospondin type 1 domain containing 4)
- RANBP6 (RAN binding protein 6)
- OPA3 (outer mitochondrial membrane lipid metabolism regulator OPA3)
- SOX8 (SRY-box transcription factor 8)
- MUC12 (mucin 12, cell surface associated)
- CHM (CHM Rab escort protein)
- GALNT8 (polypeptide N-acetylgalactosaminyltransferase 8)
- ZNF468 (zinc finger protein 468)
- SLC67A2 (solute carrier family 67 member 2)
- DCTN1 (dynactin subunit 1)
- DHRS12 (dehydrogenase/reductase 12)
- C12orf60 (chromosome 12 open reading frame 60)
- ITPR2 (inositol 1,4,5-trisphosphate receptor type 2)
- TAS2R30 (taste 2 receptor member 30)
- GRIA1 (glutamate ionotropic receptor AMPA type subunit 1)
- SMAP2 (small ArfGAP2)
- SMC1A (structural maintenance of chromosomes 1A)
- TMEM35B (transmembrane protein 35B)
- CDH11 (cadherin 11)
- ADCK1 (aarF domain containing kinase 1)
- CTSV (cathepsin V)
- MIDEAS (mitotic deacetylase associated SANT domain protein)
- RAPGEF1 (Rap guanine nucleotide exchange factor 1)
- PARD6G (par-6 family cell polarity regulator gamma)
- SNRNP48 (small nuclear ribonucleoprotein U11/U12 subunit 48)
- HIPK3 (homeodomain interacting protein kinase 3)
- TMEM169 (transmembrane protein 169)
- DHRS13 (dehydrogenase/reductase 13)
- MYL11 (myosin light chain 11)
- ST6GAL2 (ST6 beta-galactoside alpha-2,6-sialyltransferase 2)
- PPP2R5B (protein phosphatase 2 regulatory subunit B'beta)
- CDC25B (cell division cycle 25B)
- EMC2 (ER membrane protein complex subunit 2)
- SLC26A5 (solute carrier family 26 member 5)
- HEATR4 (HEAT repeat containing 4)
- CNGA1 (cyclic nucleotide gated channel subunit alpha 1)
- ZNF23 (zinc finger protein 23)
- ZNF621 (zinc finger protein 621)
- EML4 (EMAP like 4)
- APOBEC3B (apolipoprotein B mRNA editing enzyme catalytic subunit 3B)
- OR2H2 (olfactory receptor family 2 subfamily H member 2)
- NAP1L5 (nucleosome assembly protein 1 like 5)
- DPPA2 (developmental pluripotency associated 2)
- SYP (synaptophysin)
- LIX1L (limb and CNS expressed 1 like)
- ANKRD54 (ankyrin repeat domain 54)
- HTR2C (5-hydroxytryptamine receptor 2C)
- SLC14A2 (solute carrier family 14 member 2)
- ACOX3 (acyl-CoA oxidase 3, pristanoyl)
- LEO1 (LEO1 component of Paf1/RNA polymerase II complex)
- RAB40C (RAB40C, member RAS oncogene family)
- ITFG2 (integrin alpha FG-GAP repeat containing 2)
- SIT1 (signaling threshold regulating transmembrane adaptor 1)
- GINS3 (GINS complex subunit 3)
- PLEC (plectin)
- FASTKD4 (FASTK mitochondrial RNA regulator 4)
- CENPF (centromere protein F)
- SOS1 (SOS Ras/Rac guanine nucleotide exchange factor 1)
- DNAH14 (dynein axonemal heavy chain 14)
- ZBTB4 (zinc finger and BTB domain containing 4)
- CDC14B (cell division cycle 14B)
- DNAAF9 (dynein axonemal assembly factor 9)
- ZNF606 (zinc finger protein 606)
- CGAS (cyclic GMP-AMP synthase)
- MED8 (mediator complex subunit 8)
- RBBP8 (RB binding protein 8, endonuclease)
- RWDD2A (RWD domain containing 2A)
- BABAM2 (BRISC and BRCA1 A complex member 2)
- TMEM269 (transmembrane protein 269)
